# ARID1A

Organism: Homo sapiens
Source: CM4AI KOLF21J CRISPRi Gene Perturbation Atlas, Harmonizome

Up-regulated genes (236):
ACOX2, ACTN4, ADAMTS6, ADAMTS9, ADTRP, AKAP11, AKAP14, ALOX15, ANGPT4, AQP6, ARHGAP40, ARHGEF2, ASCC2, ASCL3, AWAT1, BCKDHB, BEND2, BEST2, C18orf63, C1orf105, C1orf21, C2orf78, C8orf34, CA1, CA8,
CACNA1A, CBLB, CCDC110, CCDC42, CCDC87, CCKAR, CCL15, CD244, CD52, CFAP206, CFAP65, CFAP77, CIDEC, CLDN14, CLEC12A, CLEC2L, CLNS1A, CNKSR2, COL15A1, CROCC2, CRYBA4, CTDSPL, CXorf38, DDAH1, DMAC1,
DMP1, DNAH1, DNAH8, DOCK11, EFR3A, EIF3B, EPOP, ERMN, ERVV-2, FAM135B, FAM167B, FAM216B, FCMR, FCN3, FGF18, FGF2, FGF9, FOXG1, FOXJ1, FOXR1, FRMPD1, FZD7, GABRR2, GALR2, GALT,
GARIN6, GC, GCM2, GJA9, GLDC, GLS, GLT6D1, GMNC, GOLGA6B, GOLGA8T, GPR55, GPR85, GSTT2, H2AC21, H4C12, HMGCLL1, HNRNPA2B1, HPSE, HS3ST2, HS6ST3, ICAM2, ICAM5, IGSF6, IL17B, INMT,
INO80, INSYN1, IRF3, IZUMO1, KCNK4, KCNK7, KLHDC7B, KLK15, KLK5, KRT222, LARP4, LBHD1, LGALS14, LMNTD1, LMX1A, LMX1B, LPAR5, LRRC4C, LRRC63, LYVE1, MAGED4, MAP3K19, MBNL2, MEIS1, MGAT4D,
MICALL2, MMP10, MMUT, MPL, MYCT1, MYH15, MYH7B, NAALADL2, NAT16, NBPF8, NKAPL, NLRP6, NOC2L, NPBWR1, NPFFR2, NPRL3, OAS3, OOSP3, OR14A16, OR2AG1, OR4M2, OR52E5, OR5H6, OR5V1, OSGIN1,
OXT, PARP3, PCDHGA7, PECAM1, PGAM5, PHF21A, PI16, PLA2G2C, PNMA6E, PPP6R2, PRCD, PRND, PRR4, PRSS21, PRSS33, PTH, PTPRB, PTPRD, PTPRN, RAD51C, RAG2, RASA4B, RASSF2, RBCK1, RBP4,
REL, RHAG, RHOJ, ROPN1L, RUNDC1, RUNX3, RYR2, S100Z, SEMA3A, SERPINC1, SFTA2, SH2D7, SHE, SIDT1, SIGLEC11, SIM1, SIRT1, SIRT2, SLC22A11, SLC25A42, SLC26A9, SLC34A2, SLC51B, SMIM36, SORL1,
SP7, SPAG8, SPATA45, SPATS2L, ST6GALNAC1, SUDS3, TADA2B, TAS2R43, TBX20, TDRD15, TGM3, TGM6, THUMPD3, TMEM265, TMEM71, TNFRSF18, TNR, TNRC6A, TREH, TREX2, TRIM50, TRPC4, TRPV4, TTBK1, TTC16,
TTC36, TTPA, UBR5, UPK1B, UROC1, VIRMA, VSIG10L2, VSNL1, WDR62, WIF1, ZBP1
